# ganetespib

Organism: Homo sapiens
Source: Harmonizome dataset LINCS L1000 CMAP Chemical Perturbation Consensus Signatures
Set type: small molecule perturbation
Association: gene-small molecule associations by differential expression of gene following small molecule perturbation
Measurement: gene expression by L1000 assay

Increased expression (3):
HSPD1 FXR1 LRPPRC
